Gene list: buspirone-1282
Species: Homo sapiens
Database: Harmonizome dataset CMAP Signatures of Differentially Expressed Genes for Small Molecules
Set type: small molecule perturbation
Association: gene-small molecule associations by differential expression of gene following small molecule perturbation
Measurement: gene expression by microarray

Increased expression (100):
PSMB1, FNTB, NKTR, FLOT1, CYB561, RUNX1, NFKBIB, CEP97, KANK1, BBS4, KYNU, MLLT10, LILRA6, ARPC4, ATP13A3, NRP1, NFYC, GSTT1, NCOA3, ATP2A3, INO80D, MPZL1, ACTR5, BCAT1, IL1RAP,
ZBTB6, PCM1, IFT27, CAPN2, CDC42BPA, DNMT3B, RIN1, CCNT2, ATF5, KCTD20, LIG4, H2BC5, DNAL4, GOSR2, ERCC4, UTRN, VDAC3, RNF126P1, AKAP13, ERN1, MDM2, ARL4C, FBXW11, ZNF286A, LANCL1,
ATP6V1C1, BAHCC1, MRPS12, ATP11A, CRYZ, PRSS12, KLF5, CTSZ, WSB1, DBT, VAMP2, DDX3X, MTMR2, CLEC4A, MUL1, CR1, CDKN2D, DGCR11, GNS, TMEM134, FLOT2, XRCC4, SPAG4, SUGP1, NCR2,
MFN2, SLC27A5, RPS14, LINS1, VCAN, APOE, TOX4, HEMK2, PHC1, KLHL20, TNFRSF12A, COPA, TGFBR1, EPHB6, RCAN1, ZNF76, MTHFR, RAB11B, SIN3B, STAG3L4, MCL1, ATP9B, YY1, FCAR, PCGF2

Decreased expression (100):
- ACVR2B (activin A receptor type 2B)
- ANAPC2 (anaphase promoting complex subunit 2)
- ANKRD36 (ankyrin repeat domain 36)
- ARFIP2 (ARF interacting protein 2)
- ARHGEF1 (Rho guanine nucleotide exchange factor 1)
- ASB8 (ankyrin repeat and SOCS box containing 8)
- ATP8B1 (ATPase phospholipid transporting 8B1)
- AUH (AU RNA binding methylglutaconyl-CoA hydratase)
- BAK1 (BCL2 antagonist/killer 1)
- BRPF1 (bromodomain and PHD finger containing 1)
- C10orf88 (chromosome 10 open reading frame 88)
- C11orf68 (chromosome 11 open reading frame 68)
- C5AR1 (complement C5a receptor 1)
- C6orf47 (chromosome 6 open reading frame 47)
- CAPN1 (calpain 1)
- CAPN15 (calpain 15)
- CCDC88C (coiled-coil and HOOK domain protein 88C)
- CCDC91 (coiled-coil domain containing 91)
- CCRL2 (C-C motif chemokine receptor like 2)
- CHD8 (chromodomain helicase DNA binding protein 8)
- CLSPN (claspin)
- CRYBB2P1 (crystallin beta B2 pseudogene 1)
- CTDNEP1 (CTD nuclear envelope phosphatase 1)
- DPY19L2P2 (DPY19L2 pseudogene 2)
- ERN2 (endoplasmic reticulum to nucleus signaling 2)
- FAAP100 (FA core complex associated protein 100)
- FAAP24 (FA core complex associated protein 24)
- FCGRT (Fc gamma receptor and transporter)
- FES (FES proto-oncogene, tyrosine kinase)
- FHL3 (four and a half LIM domains 3)
- FHOD1 (formin homology 2 domain containing 1)
- FIP1L1 (factor interacting with PAPOLA and CPSF1)
- GFI1 (growth factor independent 1 transcriptional repressor)
- GNA12 (G protein subunit alpha 12)
- GPRC5C (G protein-coupled receptor class C group 5 member C)
- GRWD1 (glutamate rich WD repeat containing 1)
- HINFP (histone H4 transcription factor)
- HP (haptoglobin)
- IGFLR1 (IGF like family receptor 1)
- IL24 (interleukin 24)
- KIAA0753 (KIAA0753)
- KIN (Kin17 DNA and RNA binding protein)
- KMT5A (lysine methyltransferase 5A)
- LMNB1 (lamin B1)
- LPAR4 (lysophosphatidic acid receptor 4)
- MAPKAP1 (MAPK associated protein 1)
- MAST3 (microtubule associated serine/threonine kinase 3)
- MCRS1 (microspherule protein 1)
- MGMT (O-6-methylguanine-DNA methyltransferase)
- MICALL2 (MICAL like 2)
- MICOS10P1 (MICOS10 pseudogene 1)
- MON1B (MON1 vesicular trafficking associated B)
- MRGBP (MRG domain binding protein)
- MRPL28 (mitochondrial ribosomal protein L28)
- NAA80 (N-alpha-acetyltransferase 80, NatH catalytic subunit)
- NBEAL2 (neurobeachin like 2)
- NDE1 (nudE neurodevelopment protein 1)
- NRGN (neurogranin)
- NSMF (NMDA receptor synaptonuclear signaling and neuronal migration factor)
- PAQR4 (progestin and adipoQ receptor family member 4)
- PAQR6 (progestin and adipoQ receptor family member 6)
- PCOLCE2 (procollagen C-endopeptidase enhancer 2)
- PIAS3 (protein inhibitor of activated STAT 3)
- PIP4K2C (phosphatidylinositol-5-phosphate 4-kinase type 2 gamma)
- PJA1 (praja ring finger ubiquitin ligase 1)
- PNPLA6 (patatin like domain 6, lysophospholipase)
- POLR1B (RNA polymerase I subunit B)
- POLR3F (RNA polymerase III subunit F)
- PRAF2 (PRA1 domain family member 2)
- PUS7L (pseudouridine synthase 7 like)
- PWP2 (PWP2 small subunit processome component)
- RALA (RAS like proto-oncogene A)
- RELB (RELB proto-oncogene, NF-kB subunit)
- RHBDF2 (rhomboid 5 homolog 2)
- RNF31 (ring finger protein 31)
- RPA4 (replication protein A4)
- RPP38 (ribonuclease P/MRP subunit p38)
- RPS21 (ribosomal protein S21)
- RSAD1 (radical S-adenosyl methionine domain containing 1)
- SARS2 (seryl-tRNA synthetase 2, mitochondrial)
- SIRT2 (sirtuin 2)
- SKI (SKI proto-oncogene)
- SNHG3 (small nucleolar RNA host gene 3)
- SPI1 (Spi-1 proto-oncogene)
- SPON2 (spondin 2)
- STAG3L1 (STAG3 cohesin complex component like 1 (pseudogene))
- STUB1 (STIP1 homology and U-box containing protein 1)
- TERT (telomerase reverse transcriptase)
- TM7SF2 (transmembrane 7 superfamily member 2)
- TMEM184B (transmembrane protein 184B)
- TRIP10 (thyroid hormone receptor interactor 10)
- TUBB6 (tubulin beta 6 class V)
- UBQLN4 (ubiquilin 4)
- WT1-AS (WT1 antisense RNA)
- YIPF1 (Yip1 domain family member 1)
- ZNF350 (zinc finger protein 350)
- ZNF37BP (zinc finger protein 37B, pseudogene)
- ZNF551 (zinc finger protein 551)
- ZNF813 (zinc finger protein 813)
- ZSCAN5A (zinc finger and SCAN domain containing 5A)
